Organism: Homo sapiens
Source: Enrichr library LINCS L1000 Chem Pert
Set type: genes differentially expressed after treatment with a drug or compound
Resource: https://clue.io/

Up-regulated or higher (119):
- ABR (ABR activator of RhoGEF and GTPase)
- ADAMTS8 (ADAM metallopeptidase with thrombospondin type 1 motif 8)
- ADCYAP1 (adenylate cyclase activating polypeptide 1)
- AGO2 (argonaute RISC catalytic component 2)
- AHCYL2 (adenosylhomocysteinase like 2)
- AKR1C3 (aldo-keto reductase family 1 member C3)
- ALDH1L1 (aldehyde dehydrogenase 1 family member L1)
- ALG8 (ALG8 alpha-1,3-glucosyltransferase)
- ALMS1 (ALMS1 centrosome and basal body associated protein)
- ALOX5AP (arachidonate 5-lipoxygenase activating protein)
- ANKRA2 (ankyrin repeat family A member 2)
- ANO10 (anoctamin 10)
- APOE (apolipoprotein E)
- AQP1 (aquaporin 1 (Colton blood group))
- ARHGAP19 (Rho GTPase activating protein 19)
- ARHGAP33 (Rho GTPase activating protein 33)
- ARHGAP35 (Rho GTPase activating protein 35)
- ARID5B (AT-rich interaction domain 5B)
- ATP5F1D (ATP synthase F1 subunit delta)
- ATP6V0B (ATPase H+ transporting V0 subunit b)
- ATP6V0E1 (ATPase H+ transporting V0 subunit e1)
- ATXN10 (ataxin 10)
- AURKA (aurora kinase A)
- BICD2 (BICD cargo adaptor 2)
- C11orf71 (chromosome 11 open reading frame 71)
- CACNG5 (calcium voltage-gated channel auxiliary subunit gamma 5)
- CAPN10 (calpain 10)
- CARMIL1 (capping protein regulator and myosin 1 linker 1)
- CCDC59 (coiled-coil domain containing 59)
- CD44 (CD44 molecule (IN blood group))
- CLDN7 (claudin 7)
- COPS7B (COP9 signalosome subunit 7B)
- CRK (CRK proto-oncogene, adaptor protein)
- CWC25 (CWC25 spliceosome associated protein)
- DCAF11 (DDB1 and CUL4 associated factor 11)
- DGCR6L (DiGeorge syndrome critical region gene 6 like)
- DICER1 (dicer 1, ribonuclease III)
- DMWD (DM1 locus, WD repeat containing)
- DPT (dermatopontin)
- DTNA (dystrobrevin alpha)
- DUSP4 (dual specificity phosphatase 4)
- ECPAS (Ecm29 proteasome adaptor and scaffold)
- EDEM1 (ER degradation enhancing alpha-mannosidase like protein 1)
- EMC7 (ER membrane protein complex subunit 7)
- EN1 (engrailed homeobox 1)
- EPS8 (EGFR pathway substrate 8, signaling adaptor)
- ERG (ETS transcription factor ERG)
- ESR1 (estrogen receptor 1)
- FGFR4 (fibroblast growth factor receptor 4)
- FMO2 (flavin containing dimethylaniline monoxygenase 2)
- FRZB (frizzled related protein)
- FZD3 (frizzled class receptor 3)
- HACL2 (2-hydroxyacyl-CoA lyase 2)
- HAVCR1 (hepatitis A virus cellular receptor 1)
- HAX1 (HCLS1 associated protein X-1)
- HBB (hemoglobin subunit beta)
- HEMK1 (HemK methyltransferase 1, mitochondrial release factors N(5)-glutamine)
- HSPA13 (heat shock protein family A (Hsp70) member 13)
- HUNK (hormonally up-regulated Neu-associated kinase)
- HUS1 (HUS1 checkpoint clamp component)
- ID4 (inhibitor of DNA binding 4)
- IGF1R (insulin like growth factor 1 receptor)
- ITCH (itchy E3 ubiquitin protein ligase)
- ITGA8 (integrin subunit alpha 8)
- ITIH4 (inter-alpha-trypsin inhibitor heavy chain 4)
- KCNK7 (potassium two pore domain channel subfamily K member 7)
- LAP3 (leucine aminopeptidase 3)
- LDB3 (LIM domain binding 3)
- LMO4 (LIM domain only 4)
- LOC220594
- LONP2 (lon peptidase 2, peroxisomal)
- LOXL2 (lysyl oxidase like 2)
- LOXL3 (lysyl oxidase like 3)
- LSM14A (LSM14A mRNA processing body assembly factor)
- MCF2L (MCF.2 cell line derived transforming sequence like)
- MELK (maternal embryonic leucine zipper kinase)
- NEU2 (neuraminidase 2)
- NOL3 (nucleolar protein 3)
- NOTCH1 (notch receptor 1)
- NPAS2 (neuronal PAS domain protein 2)
- NPBWR2 (neuropeptides B and W receptor 2)
- NR0B2 (nuclear receptor subfamily 0 group B member 2)
- NR2E3 (nuclear receptor subfamily 2 group E member 3)
- NR2F6 (nuclear receptor subfamily 2 group F member 6)
- NR3C1 (nuclear receptor subfamily 3 group C member 1)
- NR3C2 (nuclear receptor subfamily 3 group C member 2)
- NRSN2 (neurensin 2)
- PDE4DIP (phosphodiesterase 4D interacting protein)
- PHKB (phosphorylase kinase regulatory subunit beta)
- POLB (DNA polymerase beta)
- POLR2B (RNA polymerase II subunit B)
- POU4F2 (POU class 4 homeobox 2)
- PPFIBP2 (PPFIB scaffold protein 2)
- PPIA (peptidylprolyl isomerase A)
- PPP1R16B (protein phosphatase 1 regulatory subunit 16B)
- PPWD1 (peptidylprolyl isomerase domain and WD repeat containing 1)
- PRCP (prolylcarboxypeptidase)
- PRKCI (protein kinase C iota)
- PRR14 (proline rich 14)
- PSG1 (pregnancy specific beta-1-glycoprotein 1)
- PTPN21 (protein tyrosine phosphatase non-receptor type 21)
- PTPRB (protein tyrosine phosphatase receptor type B)
- PTPRC (protein tyrosine phosphatase receptor type C)
- QKI (QKI, KH domain containing RNA binding)
- RAB2A (RAB2A, member RAS oncogene family)
- RAD51C (RAD51 paralog C)
- RBPMS (RNA binding protein, mRNA processing factor)
- RPA2 (replication protein A2)
- RTN3 (reticulon 3)
- SMYD3 (SET and MYND domain containing 3)
- SOS2 (SOS Ras/Rho guanine nucleotide exchange factor 2)
- SYK (spleen associated tyrosine kinase)
- TAOK2 (TAO kinase 2)
- TCP10L3 (t-complex 10 like 3 (pseudogene))
- TM9SF1 (transmembrane 9 superfamily member 1)
- TNFAIP8 (TNF alpha induced protein 8)
- UBAP2L (ubiquitin associated protein 2 like)
- ZNF473 (zinc finger protein 473)
- ZNF768 (zinc finger protein 768)

Down-regulated or lower (94):
ADGRB3, ADM, ADSL, AICDA, AKR1C1, ALDH6A1, ANGPT2, AP3S2, APOC4, ARHGAP25, ARL3, ARMH3, ASGR2, ATAT1, ATF4, ATP2A3, ATP6V0A2, ATP6V0C, ATP6V1D, ATXN7L1, B3GALT1, B4GALT1, B4GALT3, BAG1, BAIAP3,
BBS4, BCAT1, BHLHE40, BNC2, BTBD3, BTC, C10orf95, C9, CACNB1, CADM4, CASKIN2, CBX3, CCDC81, CCDC85B, CD55, CD6, CEP135, CFAP410, CHCHD7, CHI3L1, CLN3, COL10A1, COQ8B, CPNE6, CPSF6,
CRB1, CREBL2, CRNN, CROCCP3, CRYGC, DICER1, DIDO1, EDRF1, EED, EEF1D, EIF2B3, ESRRA, F7, FAM222B, FASTKD1, FEV, GABRP, GPATCH8, GYPA, HEBP1, HLF, HNRNPH2, HNRNPH3, LPAR2, MBOAT7,
MISP, MRPS2, MYCBP, NNT, NPC1, NPRL2, PLCB3, QTMAN, RRP12, SCP2, SLC25A5, SPAG7, TCERG1, TP53, TSPAN4, TWF2, VGLL4, ZKSCAN5, ZNF862

Gene list: CPC006 COV644 6H-su11652-10.0
